Organism: Homo sapiens
Source: BioGRID ORCS
Library: SAM v1 (Zeomycin) (CRISPRa, activation, SAM (NLS-dCas9-VP64/MS2-p65-HSF1))
Format: Pool, positive selection
Genes scored: 22098
Analysis: Log2 Fold Change (L2FC)
Hit criterion: Score.2 (p-Value) < 0.01
Study: Ramaker RC (2021), PMID 34049503

Hits (3700):
NAP1L1, S100A16, SPART, NPNT, ZNF320, RCAN3, CIB1, NFE2L1, PROCR, HMX1, DCDC1, ANG, NSFL1C, CHRNA4, RPN2, TRIM71, CNGB3, CMSS1, NUAK1, DENND10, ATP6V1D, DBI, WDR76, H3C12, AGAP4,
G6PC2, OVGP1, PSTK, MYL4, TUBA1A, PPP1R8, KRTAP10-7, AP2A1, S100A13, SCAMP5, NR1H3, DNAAF2, BEST2, APCS, MAP2K1, SP3, KLHL8, IL15RA, PUS7, EFCAB9, MYRF, PPP1R14D, ACVRL1, C19orf67, SPTA1,
AGBL5, OTX1, CRYGC, LOX, SMIM17, VPS18, HTR3D, PIWIL2, GRIN2A, NKAIN2, TAS2R5, GNAL, ST3GAL4, NHS, GPR15, CTTN, NLRP14, UBE2E1, LRRC47, ERLEC1, DVL3, ATP6V1A, CPNE2, MICU1, ESR2,
KIF12, C5orf63, TMEM221, KCNE1, MESP2, KLHL31, TRPM8, FOXC2, PCSK1, ABCG8, HORMAD1, PACS2, LOXL1, MED28, LTB4R, STRIP1, INS-IGF2, DHCR7, IDH1, ILDR1, ZNF804A, NEK6, AVPI1, IRF7, DYSF,
TNFSF14, ZNF354B, RACK1, MAPRE2, ZSCAN18, CRTC2, NEU3, ADH1C, LHX8, QARS1, CELF6, TDRD5, MTRNR2L4, STOX1, SLC17A6, AHCYL2, SLC39A3, DDN, LYPD6, HOXC12, SPINK5, TVP23B, ABCG2, SLC38A12, SRPK2,
MAPK8IP2, EIF5A, GPR160, PLBD2, PIRT, OR8D4, TMEM68, TMEM115, RIMS1, TAAR2, PCMTD2, PPP1R18, SNAP29, NISCH, FAM237A, MROH9, MACF1, TNFSF13, ASIC2, MEF2D, C7orf33, C17orf75, NME4, RPGR, OSR1,
E2F6, GCM1, ISM1, CHST4, CD200, PPP1R1B, C11orf87, RPUSD3, CLCA1, SYNC, LEPR, MAT1A, GOSR2, HIP1R, TMEM240, NELL2, MADD, AKAP12, DLGAP1, WWP2, MFF, SAMD13, MYPN, SH3RF2, ZHX1-C8orf76,
ADAM32, SATB2, E2F8, RPL15, NELL1, CUL4B, PATJ, DYNC1I2, LDB1, MAOA, ZNF852, FGF13, CIB2, LAMB2, PROK1, HDHD5, NEFM, NEXMIF, DOCK8, TCF15, CLASP1, SERPINB11, ANTXRL, ELOF1, CD300E,
C2CD2, DIP2B, STAMBP, LTBP4, ZAP70, UNC119, TCF4, TMOD2, C1QL3, RAE1, HAL, INSM2, ADIRF, FAM170A, SAT1, NKD2, OXT, ZSCAN31, PLP1, RALBP1, NRSN1, CDA, MPZL1, ZNF250, SLC38A4,
ZNF211, SLC26A3, KCTD14, IGSF11, HPDL, EIF4G3, KRT75, DIP2A, SLC15A5, ARMCX4, FRA10AC1, WDR31, TTC39A, CDH16, LCMT1, PTPRD, ELL2, TMEM202, XCL1, NDUFA2, MCMDC2, MEI4, ANXA1, DUSP13B, KLHL7,
ZNF230, OPHN1, PIK3R1, POLE, SLC12A8, SLC46A2, H4C7, ZKSCAN4, CUEDC2, GPR78, SEPTIN9, UPB1, RABL3, CST4, SPATA2, ETNPPL, RBM24, CITED1, DIMT1, PDE3A, TCHP, DPYD, GPR32, NTAQ1, TMEM41B,
ABHD10, GATAD1, SHPRH, CBFA2T2, HMGA1, CYP2F1, FBXW10B, CYB561D2, RTN4RL2, ZNF302, GPANK1, METTL27, CNOT11, RHOH, USP27X, GYS1, NNAT, GRB7, GARRE1, LMOD1, KDM5D, GCSH, TBX2, DISP2, ADSL,
MKLN1, CARHSP1, NOC4L, HOXA1, MYC, ZNF516, PTPN21, HLCS, BCLAF3, ATG9A, OR52N2, PIP5K1C, RAB14, RASA3, RHOC, OMD, MYL12A, RPS4Y2, ROPN1B, ZFYVE1, IPO13, LGI2, ZNF24, ARIH1, HTRA1,
TMED2, CYLD, OR11G2, RPRML, INHBB, ATE1, CCDC54, STAT1, ZPR1, ABRAXAS2, THAP4, PHEX, TBC1D2, CLDN14, COPZ2, ARHGEF7, TMEM185A, PRKCSH, SLC29A3, GUK1, DCUN1D3, UBE2I, TLE1, C14orf180, COX18,
VXN, CEP152, CLIC1, FCGR2B, CBY1, TBCD, HIGD1B, XRN1, PARP8, ANKZF1, SLC25A44, RASSF9, ACTL7B, TERF2, RNF222, NSD2, DNASE2, THBS1, SCP2, EXOC7, POU2F1, RBBP8, PRSS48, BRINP2, SEC24A,
ZMYND11, PTX3, PLOD1, ZNF638, TSNAXIP1, DCT, FHL2, SPP2, ICA1L, DIPK2B, RPL32, RNF32, KRTAP17-1, MRPL1, ZNF99, DOK1, SCYL2, TOR1B, ARFGAP1, FBXL9P, EED, TBC1D10B, TMC2, USP21, SLC25A48,
CKS1B, CHD1, CREM, ANKRD42, MKNK2, TARDBP, S1PR3, IAPP, INTS8, ACKR4, FAM240A, BTK, APOBEC3F, NIF3L1, NEFL, FBXO7, P4HA2, CAMK2N2, PLCH1, PTPRN, TRADD, CD48, SLC12A5, C9orf72, BYSL,
FPGT-TNNI3K, LYSMD4, R3HDML, IFTAP, CFHR3, MRPS28, TMEM266, BEX1, NWD2, ATP6V1E2, SLC12A9, ST6GAL1, STK11IP, P2RY4, TRIM54, CCDC127, GET1, FAM107A, C11orf40, MYH7, GART, SPATS2, ITPRID1, XKR6, S100Z,
QRSL1, ADGRF1, IFI35, TBC1D24, POLR3GL, DHX8, MEGF6, COMTD1, AGAP2, CD37, FCRLB, ADAM21, DLX3, PIH1D2, GFPT1, NAGA, SLC7A8, SMG6, TTK, OR10T2, CD40, SLC6A17, UNC45A, MOSMO, RASGRP3,
DGKA, SPTBN2, MID1, MAGEA2B, PDE5A, KCNJ5-AS1, CPT2, APOBEC3G, FOXH1, TOR2A, MEFV, C6orf47, PRMT3, TPO, TRPM1, PLET1, PCDH7, SPI1, ZNF229, NARF, GPHA2, MSH2, APTX, SLC26A4, CNGA2,
RPS19, OR51B2, DTX1, SFRP5, PLEKHA8, TRH, UBR3, TVP23A, UNC93B1, SLC22A3, CHRDL2, PAGE5, CYP26A1, CEP295, TTYH2, ALDH18A1, EIF2D, RAB39B, TCEAL4, IZUMO2, PTPRU, MARCHF3, ERCC6, SLC22A12, FBXO22,
LIN9, VPS9D1, PRMT7, LRFN1, ING1, TMTC4, OR2T27, MAFB, ZNF394, RPS6KB1, H3-5, ATP1A1, TWF1, MEPE, DNASE1L1, GRIN1, SSTR5, PLEKHM1, BLCAP, CYFIP2, GRHL1, CAMK1G, CDK19, ALDH9A1, POMT1,
VTI1B, CFC1, MOSPD3, RASAL2, VCL, DLL3, IKZF4, TTC28, INTS4, GDF9, TVP23C, OSBPL1A, ZNF816-ZNF321P, STAC2, SPIN2A, CACNB3, FAM171B, IL18RAP, TNC, PCED1A, SHOX, GRINA, KCTD21, TCAF2, BARD1,
ADH6, PPP1R12B, CEACAM8, DEGS1, KLRC4-KLRK1, PCED1B, OR4C13, CR1, CAMK1D, FUZ, GTPBP4, PDCL3, DPH2, OSTN, TNFSF4, CYTH1, SEC16A, TRMT13, SEZ6, TDRD1, MRPL19, ACP5, RPS17, INHBC, AMHR2,
TIPARP, SLC22A5, DAPK2, CYP26B1, GRIA2, TMEM255B, MORN4, JRKL, KDF1, SLC22A24, COA6, SPATA32, SEMA3D, ZNF557, UNC80, PODXL, FILIP1L, DOK3, CLDN16, RAB27A, FUOM, AKR1C2, MARS2, ZNF185, SSTR4,
DNAH17, CCT6B, TRIM34, ZNF208, CALML3, UIMC1, GARIN5A, ZNF268, AATF, OR8B4, STKLD1, TUT4, CCDC97, CARMIL1, ONECUT2, LZTFL1, VPS33B, BRSK2, PSMD4, CCNA1, CCDC9, SLC2A9, FAR2, SP5, TAB2,
VPS36, SCUBE3, CNTNAP3B, OR4B1, CLU, SKIL, METTL2B, CTBP2, SV2C, NCSTN, IDE, EDNRB, EBLN1, CCDC158, BTNL10P, GLIPR2, POLR3H, HIPK3, NRP2, PAEP, GRIA1, NDUFB7, PSME4, CFAP47, COX6A2,
ZBTB21, ZBTB49, TXNL4A, CLNK, C4orf36, ZFP64, ARHGAP25, SSR2, USP3, OVCA2, DZIP1L, OR2H1, DHFR2, IL33R, ATP5PO, CD1E, EMILIN2, RHBDL1, RNF146, KSR2, URB1, OLFML2A, C10orf67, GATA2, MRAP,
ZBED6, ZNF662, DEFB4A, EIF3CL, MED30, NATD1, LRRC18, MEA1, SPEN, LIAT1, REDIC1, ZFHX2, EPB41L4A, PKD1L1, PNLIP, CXCR2, SOCS1, ZNF681, CNTNAP5, SULT2B1, CCNI2, ZP2, SNRK, BBS10, OTUD7B,
GJB6, ATAD3C, PRKAR1B, CNFN, PDXK, SLC35G4, RASSF7, MYOZ2, LYPLA1, TAMALIN, METTL18, MIGA1, IFNA10, ABCF1, VTCN1, APBB2, BMPR1B, ANKRD39, DOC2A, FAM110A, CEP290, C22orf42, CIMIP1, SMARCAD1, LARP6,
FGF11, AGXT2, TTF2, ELOVL1, MAGED4, ATP8B3, RGS8, ESR1, CMTR2, APRG1, EPOP, YTHDF2, AIG1, NCF2, ANKK1, SLC10A4, BTBD8, SPRY4, NLRC4, TPD52L1, TOX3, CCDC152, USP46, PDZD8, RNF145,
HDAC9, LINC02693, ZNF529, ORC1, BCAT1, WDR48, PDE4D, MYL10, SLC35E1, CCDC74A, MED21, ZNF44, ICAM4, CARM1, ARHGAP24, ACOT7, TRIM47, VAT1L, LMX1A, UCMA, TOMM6, ATP13A2, CT45A7, CGREF1, CCDC88B,
POLR1C, ANTXR1, PICALM, CANT1, ACP1, CYP27B1, ELAPOR1, NRN1, CMBL, KRTAP20-3, ZNF737, PEX7, SPATA33, RNF19A, PTPRB, ATAD2B, NM_001282503, SSB, BEGAIN, CD59, NAA16, APAF1, PNPLA4, NFIB, DIDO1,
CPO, PAK1IP1, SLC24A1, ROBO4, KRTAP5-5, KRT20, PRDM8, KRTAP1-4, PNMA1, INTS1, ARSB, ZNF497, MYL3, LPIN1, PTPMT1, SELPLG, HDX, ZNF143, CRYL1, ZBTB16, SPATA21, VPS51, ZNF714, PNCK, CDCA2,
ANKRD13C, FTO, CCDC42, HOMER2, OR2A14, TMTC2, GSDME, CPXCR1, SLC18A3, LINC02901, TBC1D14, CTXN3, CYB5D2, GPR88, CACNA1E, CA3, TACC3, RNF207, METTL13, URI1, CD101, SMARCAL1, IGFBP5, BRD9, RNF41,
SLPI, NSUN4, CCDC172, ARPP21, NCAPH2, SLC67A2, BEX4, PPP1R17, FBLIM1, KCNK2, SLC25A36, YIF1B, NFE2L3, H2BC8, DNM3, GAB1, GDI2, PAPPA2, PIGV, BAG6, TMEFF2, CCN2, RAB4B, TMEM33, LRRC3C,
EIPR1, TMPRSS11E, HMBS, MIF4GD, GGA3, DMRT2, SNRPA1, BDKRB1, SLC5A11, UTS2, PCDHGA10, HRG, FXYD4, PLEKHG5, LONRF3, DNAAF8, FGL1, EIF2S2, RAB31, SMARCA2, DLK1, YWHAZ, CEP85, VLDLR, RNASE6,
SMIM10L1, DUSP2, TNFSF11, GFOD1, IL1RN, GNG10, SLC4A5, DUSP4, MUC1, ELAVL4, CNPPD1, NUDT9, MOG, AKR1B15, WDR81, SAXO5, TMEM178B, NDUFS4, SEC31A, NECTIN3, ALDOA, RPE65, FDPS, H2BC26, HEATR6,
C3orf52, CPA3, EFCAB5, FXYD2, MACIR, TJP2, SLC29A1, PRICKLE1, CLDND2, GGTLC1, KDELR2, DNAJB2, HPSE, SERF1A, TRPV4, HIRA, ZNF223, GBP7, NANOGNB, C19orf47, BRF1, LIFR, TBC1D22A, SLC35D4, NOX4,
TCTN2, TATDN3, TMEM210, LINC02903, CLOCK, HACD1, RPRD1A, CCDC159, SOX13, DKK1, OR4A5, HABP4, SHF, OR5B2, OR2B2, AQP9, FANCM, AIFM3, HBD, FGF8, CPNE9, CENPQ, RTBDN, NUDT1, FNDC3B,
ANGPTL6, ANK3, KLF2, TDRD6, SYNGAP1, IL36G, HAVCR1, TMSB10, ZFHX3, ADAD2, DRD2, RPL14, HBE1, XAB2, LINC02843, ARHGDIB, LRPPRC, GARIN2, LIPF, BGLAP, USP20, CPS1, MS4A5, DPY19L3, SERPINB7,
ENHO, ATP2B4, EIF2AK3, CIBAR2, TKT, HRH3, TMEM196, KRTAP1-3, TPMT, KLHL5, OTOP2, IL1R2, SQLE, TEX13B, LAMA4, DTWD1, OR5D16, AMPD2, TIGD6, SERPINB2, PTPRA, KRTAP16-1, CGNL1, CST1, OSBPL3,
HEATR5A, SP1, HEATR5B, TACC1, SRRM5, CDKN2B, TPTE2, CDK1, PEAR1, KLHL4, ISM2, FAAH2, SNTB1, COPS2, TRIM60, EHF, TRAPPC3L, DRC9, COL17A1, FBXW7, C1GALT1C1L, LINC02902, TANGO2, NQO1, ABCB8,
SIGLEC10, PLAC9, RGS11, DBT, HOXA9, PGAP2, RGS3, PNPLA1, ENDOV, CKLF-CMTM1, KDM5C, TMEM132C, CREB5, FOLR3, ZDHHC13, ZBTB14, BCAR3, SPATA9, TAF2, BCL3, MRPL14, PPCS, PROM1, GSN, ACSBG2,
MEST, XYLB, HLA-DRA, PBRM1, PARP12, DDHD1, MYMK, REG3A, WDR13, EP300, DCLRE1C, RARRES1, TPST2, GJA9, GABRG1, PGAP6, CASP1, KLRG2, TM4SF18, MINAR2, PLEC, ELOVL6, TLCD3B, MLKL, HOXD12,
MYBPC3, GRK3, ITGB3, TAC4, PCDHA1, OR10J3, PARP2, ZNF572, ETS2, SPAG1, PKD2L1, SLC43A3, HTR1B, RPRD1B, LRRC58, GLRX, POLG, VPS35L, BPIFB1, CFAP69, TMA7, MRPL16, SDCBP, HPRT1, MOB3C,
OR51I1, MBOAT1, CXCL12, CALD1, ARMCX3, CAST, ZNF304, CFL2, GSTCD, TBC1D26, TNFSF18, MEOX1, AEBP2, MEIOC, OR13G1, NOXO1, CFAP92, PRICKLE2, PMP22, PUM1, MRNIP, NMS, TCEAL5, CPA1, COX6B2,
PCDHGC3, TBC1D3E, PCDHA10, PGP, RPS27A, MTIF3, NIPAL1, CSMD2, RABGEF1, CAMKV, GRIPAP1, ERMAP, IARS2, DPP10, MRPS21, ZFP2, PRKAR1A, PDE12, CTDSPL2, DENND5A, FYCO1, PEF1, STON1-GTF2A1L, S100A11, ACLY,
METTL14, SOCS2, EFNB2, NAT14, CORO1B, JARID2, OGG1, WIPF2, SPATA31C1, SQOR, NFAM1, DGKZ, MUC16, CCDC102A, ANK2, MON1A, GULP1, BDNF, RGS16, PHF8, PITPNC1, TMEM170A, SLC43A2, S100A7, FAHD2B,
OR13C8, SIVA1, PCSK5, FMN1, STXBP2, BANK1, FAAP100, LMAN1L, FOXF2, NKAPL, TPP2, LAMC2, CASP3, TMEM100, RASA4B, ALX1, SF3B5, TRAPPC13, ZNF568, IKZF5, DNAJC22, G3BP2, BOLL, IQGAP3, GPM6B,
ERRFI1, FZD9, TAAR8, IQCF3, FTMT, LDHD, SLCO1B7, MAP2K5, GNG3, LHFPL3, CRIP2, PDCD5, GIMAP6, TLE3, PAX4, ABHD16B, PKP2, BLOC1S2, B3GNT7, PKDCC, SLC17A1, OR4C46, TJAP1, CMTM1, MTA2,
WARS1, GPRC6A, NPPC, CROT, PHF21B, TEAD4, DMKN, CTSO, CCNT2, IKBKB, KHDRBS3, HAPLN2, YPEL3, MYO1F, CTPS2, TAF1B, EMILIN3, BTN3A2, TENT5A, DHRS7C, ZXDC, TEX50, PINK1, EIF2B4, HDAC10,
GRHPR, CALHM4, PCYT1A, IGFALS, IFI27, FRG2C, TTC21A, GCM2, TBPL2, ILK, ZGPAT, OR1N2, SLC7A10, MYO1E, CYP2S1, GPR152, DUSP1, OPALIN, ZCCHC13, RNF144B, SNCA, SYNDIG1L, RHCG, NRDE2, OR2D2,
CCDC60, FCRL5, STARD8, TESK2, SPRR2F, RDM1, OR2S2, ITGB5, CLCNKB, RAB23, DRGX, BTF3, MYO18B, IRS2, HOPX, XIAP, RIPOR2, WFDC13, SLC16A3, SLC25A52, TMEM175, KISS1R, EOLA1, USP26, GCSAML,
CARD8, SUSD6, ATP6V0A2, PRPF8, B2M, DTNB, FGF1, RMND1, KRTAP20-2, CCDC74B, OR13C2, SNX1, DYNLL1, ALDH3B1, CTNS, FBXO4, SSR1, ITFG1, HLA-DPB1, NDUFC1, LRRC36, TFAP2A, HECA, MNDA, ANKRD63,
ZNF488, ADGRA1, DMD, TEX101, MRGPRX3, PPARGC1B, APOBR, GLIPR1L1, HMGN1, ADD1, DMTN, ASPDH, CCDC144A, AKAP13, SLC75A1, NPC2, GRM7, INSRR, CISD3, HNF4A, TRAPPC10, AKT1S1, FRMD1, GYPE, SH2D3C,
KRT5, ZBTB20, XRRA1, MCEE, CTSK, MAPK14, CX3CR1, RASSF1, PFKM, BMP15, APBB3, ODF4, LOXHD1, GPSM1, PRRC1, TEKTIP1, OR10J5, DACH1, OSCP1, ZNF117, CYB5R2, GFY, HOXD9, RNFT1, TIPE1,
ABTB3, TP53I3, SMIM29, ARHGEF38, ACTN4, RBM14, CFP, PRSS21, PHACTR3, KRTAP4-1, CAPN12, NT5DC1, TRIM63, IZUMO1R, MMP23B, PLCH2, LRRC49, ZNF19, SMIM2, ZBTB18, ZNF331, TTLL10, TEX29, DHODH, CHAT,
SCML1, USP32, SPECC1, GRM4, DENND6B, ATP6V0A4, ZACN, USP16, METTL22, CNTN2, FAM111B, SPG11, HSD11B1L, SLC16A13, ALDH16A1, TTC13, NXT2, ZGRF1, TK1, CLCN5, BLVRA, CKB, RBBP4, CHN1, FCN1,
PBX4, STX19, C11orf91, CDKN1C, NHLH2, KRTAP9-9, SKIDA1, CES4A, SLC12A6, SHTN1, ACVR1B, ACTR8, ZNF335, ALG11, ZNF648, ANP32E, CCDC191, FAM32A, NMI, OR1D2, TMEM248, C15orf32, CISH, DIO2, LAMTOR4,
ANAPC10, PSMD9, MAB21L4, NEIL1, URGCP, UNC5A, GNA12, GYPC, TBC1D3C, TXLNA, TMEM132A, NTPCR, ACSM2B, IFNA1, ADAMTSL1, CAPS, ZNF763, IL11, ZMIZ2, KRTAP9-1, SLC2A6, PPM1J, MAP3K11, KDM4D, CIMAP1D,
CBLN2, POMGNT1, BCAR1, STARD3NL, ITIH2, GALK2, BCAP29, EDEM3, VGLL4, ARFIP2, TSPAN6, CA8, MRGBP, ZNF197, NIPAL4, CD2BP2, FGF6, PTAR1, MYO7A, MSL1, SMARCA5, STX5, NKX2-1, FAM168A, BCL6,
CEP104, C1QB, DCX, NREP, DPP9-AS1, ATP23, NEK2, EGLN2, PASK, CD180, ARID5B, SLC12A4, FGF7, NTRK2, CSGALNACT1, PROC, SYCP2, POC1B, HDGF, CD63, OR8D2, REXO2, ZFY, NME3, ZMAT3,
ZAR1, GINS3, TMEM9B, BMPER, RPL18, PCNP, COQ2, KCND3, SCFD1, STAB2, KLK7, CHI3L2, UEVLD, FBXO15, DMRTB1, PLXNA4, NDRG2, C1QTNF7, KRR1, MAGEC1, TSPAN2, RPS6KA2, BBS2, TRIM67, FN3K,
PJVK, GLT1D1, CNOT2, LAX1, HK1, PMM2, ZNF83, TOMM40, TAGLN2, HTR2B, NAGK, RUSC1, SRRM2, KIAA1958, TMEM169, AWAT2, PTPN20, OR10H5, NFE2, DRC3, GP2, CRACR2A, TPM3, SLC7A6OS, BSND,
ZFX, SPEG, HES1, OR2V1, MCC, RITA1, ZNF684, RABEP2, CHD4, GABRB3, KATNIP, GAD2, SLC13A5, DACH2, H3C14, GATAD2B, ZNF599, PARP15, DDX39B, MAP2K2, DDX49, ITGA2B, DNMT3B, FBXO11, NOL9,
KMO, STUM, ZNF623, ARL17B, FDCSP, ALDOB, NCAPD2, DEFB129, FAM153A, EDARADD, PMVK, PRR7, OR13F1, CTNNA1, FAM90A1, PTK2, NFRKB, APOOL, SV2B, ENO3, MRC2, UBASH3B, ST6GALNAC6, ERCC1, COX19,
OLFML3, ATP5MC3, TMEM50B, PTGR3, DPRX, CHEK2, SPO11, TGIF1, ERGIC3, COL4A6, SCOC, FGD1, MAGEL2, CAPN8, UQCRB, ZFYVE19, FGL2, ABHD12, DNAJB5, DDR1, WWTR1, ACBD5, ZPBP, CLDN6, CCSER1,
FGF14, WWOX, SLC35C1, SAMD9, COTL1, HYLS1, SOST, RAB11FIP4, FBXO32, MAP3K5, ZBTB17, ZSCAN2, TBK1, CRYGD, TMEM204, MCTP2, CTNND2, MIS18A, ASPSCR1, C16orf96, PEX5L, RALYL, NR1I2, POLR3B, MRPS18A,
SLCO1C1, GFRA3, ETV3L, OAZ3, CASP2, CLECL1, ZNF423, SCN2A, CATSPERQ, ENO2, STAU2, RPL12, MAF, PHF5A, CERKL, NAV3, SSX7, DLGAP4, GAS8-AS1, ACTG1, KRTAP9-4, SMNDC1, CLIP1, CLEC18A, PEX12,
ST3GAL1, METRNL, PAK6-AS1, OR6P1, PBX1, CCRL2, ATP8B1-AS1, LRRTM4, PDLIM1, SOCS5, FEM1A, ST8SIA3, ADAMTS1, BPIFA1, SLIT1, TMC5, ZNRF1, TTLL6, MUTYH, ASB2, PLN, RCOR1, CHST8, CACNB2, FBXW8,
PPIP5K1, UBA52, HECTD3, DUOXA2, SLC26A8, ARRDC5, LRP1B, PHYH, FXYD6, TBC1D1, SYT1, MMP25, INSYN2A, RPS15, MAML3, KLHL32, ITM2C, PGGT1B, CHST1, FAHD1, TMEM132B, ALKBH7, C10orf90, ATG10, SPTBN4,
CCND3, CTNNA2, ECPAS, IFT172, CD177, MEN1, MAGIX, STK31, MPIG6B, IQCF2, MAGEB17, PWWP2B, USP30, REG3G, GASK1B, CAMK1, IL34, HHAT, PAK3, MTUS2, UBTF, TP53BP1, TCF21, PDE4C, GSTM4,
RAB15, SYCP1, TMEM14A, SLC35B2, IFNA17, HAUS2, NUP210, GALNT10, LFNG, FGFBP2, KHDC1L, ITGBL1, LYPD1, NOP2, FPR3, NOL4L, DLC1, RNASE9, SPOUT1, FBLN7, TMEM65, PHLDA2, BMX, KLHL27, EFNA4,
MMRN2, PSMD5, CALCB, GPR37L1, RFC4, ZNF474, GON4L, RTN4RL1, IGSF10, KCNIP2, PCCB, RPL29, SRPRA, CLDN2, BSDC1, ABI2, DCK, SLC5A1, ACTL8, PPP1R10, GLOD4, HNRNPCL2, SLC6A2, ERLIN2, TSEN54,
PPP1R3F, ZSCAN10, SYNPR, ACD, SPIRE1, ACTR3, PPP1CC, CLMB, HMGN4, MAGED1, ARHGEF1, NBR1, RPL28, XCR1, TRIM27, PIK3R3, ERP29, LDLRAD4, SPRR3, DLX5, CLASRP, GABARAPL1, FRMPD4, ZNF311, KRTAP13-1,
SMPDL3A, ASAH2, CCDC121, GLRA2, GPRC5B, MRPL13, SYN1, NRM, RBM27, NCAN, GUCY1A1, SNIP1, MRPL21, BLOC1S1, FITM1, UBE2V1, SNPH, KLC4, GOLGA6L4, KLRF2, OR10Q1, CCK, FARP2, AMELX, ARHGAP11B,
USP25, OGFOD3, ENAM, LY6G6F, ANKRD37, MPHOSPH10P1, EMID1, AJUBA, CORO2B, COLEC11, PLEKHG6, CMIP, PEBP4, ALKBH5, LRRN3, TK2, PRDM1, USP36, PHF11, ZNF814, IFT80, FAM161A, KIAA0586, WRAP73, GEMIN2,
RNF170, ACYP2, USP44, PPHLN1, TUSC3, SLC38A10, LRRCC1, EIF4A3, SLC41A3, TNNI3K, ARHGAP31, PCBP1, PIEZO1, SLCO1A2, G6PC3, PDGFB, HEY2, NOC2L, SATL1, LONP1, MRGPRX2, OR4P4, ME2, LRIG2, SIPA1L1,
CIRSR, RAB3B, WDR38, SFMBT2, CYB5R5, IL36RN, DMWD, SPIN1, CHRM5, MTMR14, VPS13A, FOXRED2, GLI3, KIR3DL3, COL13A1, H4C15, TRAPPC3, ITCH, CHST9, TLN2, MGAT1, RER1, ARRDC1-AS1, CRY1, CYP2C8,
ATR, ABR, RUNX1T1, ALDH1A2, TRMT10A, TEDDM1, NXPH2, EXOC3L1, LAMTOR3, PPP2R5E, SNRNP35, SENP8, HOXB6, UFSP2, SEMA6C, NPC1, COL5A1, NUP50, DNAJC7, C1R, ACHE, USP12, CCHCR1, PRDM2, PARP9,
SLC15A2, UTP15, CEACAM3, RAPGEF5, SLC24A5, MPPED2, NLRP6, DDO, EML2-AS1, ZSCAN12, ANKRD12, RPIA, MYLK, CHPF, UROD, SNRNP25, EPHX1, FCRLA, SWT1, CASP12, TRMT1L, PARP16, TBC1D23, HIF3A, ACSL6,
NEDD4, PFKP, RMDN2, PEX26, PELP1, ATRX, SPATA31F1, RAD51AP1, SCRT1, THEM6, CTLA4, YAE1, FKBP9, LIPM, WIPI1, NOL7, ZPLD1, BMP3, SMG5, MCFD2, KDELR1, ZMPSTE24, MITF, BZW1, SLA,
FH, BANF1, THAP3, PINX1, ATP5IF1, HOMEZ, ULBP1, RASGRP2, USP33, LEO1, CHST10, RIT2, POGZ, COG1, MS4A3, YPEL4, PLAAT4, TNIK, KCNMB3, GCNT7, PREPL, TEX19, ZNF521, TREM2, EPB41L1,
REXO4, MAJIN, PCDHA11, DDX4, PDLIM2, KMT5C, FEV, FAIM, TRIM64, ATG7, VHL, RPL26, DDX42, SEC14L2, TBPL1, GPRASP1, GNA11, EGFLAM, TLE2, SLC5A4, TRIM39-RPP21, TRPV2, FOXP1, PHGDH, SLC38A1,
EML4, MCF2, CD8A, DEFB114, EID1, TXNDC2, COL18A1, SLC27A3, RAB6B, CPM, ARHGAP15, ART3, REPIN1, ACTL9, ZNF544, PLA2G7, ODR4, QKI, SOX5, OR56A3, TPGS2, NTM, ANKLE2, LRBA, KALRN,
ARL3, ANKMY1, PLEKHO1, SAMD3, CYP2U1, WNT9B, NHERF2, FKBP5, ETHE1, CLTA, SLC39A5, SLC5A8, PFKFB1, MAP1LC3B, FEN1, UBR7, CNNM4, CFHR5, UXS1, CELSR2, CARMIL3, SAMD4A, NHERF4, SF3A2, SLC15A1,
C11orf24, FRAT2, OR4F6, SPOPL, SIDT1, TST, SLC22A1, NDN, PRPSAP2, GC, TMED8, PALS2, TIA1, FGD3, OR51T1, GCNT2, C10orf53, CD28, SLC10A7, MRPL33, DSTYK, ANKS1B, YWHAH, TXLNB, CATSPERE,
FOCAD, DCLRE1A, ZNF442, ACIN1, HSFX1, IL38, DBH, TSPAN16, SERF2, ZC3H4, FGGY, SLC25A47, LYPD5, CENPC, MPG, TIMM23B, SF3B2, ARHGEF15, GREB1, SOX1, CD44, TRMO, CRABP2, FAM194C, MCF2L,
DDX53, RCSD1, ZNFX1, COL8A1, FOXD4L4, C9orf43, GOT2, MRPS18B, STX4, EXTL2, COX5A, C4orf33, SPAG5, NPB, TCOF1, ARL13A, TRIB3, EPHA4, PDE6A, TMEM205, MRPS26, OR5F1, MAK, CCDC25, KRT17,
LRRC2, TANC1, LSM11, ATP5F1A, ELAPOR2, PLEKHG4, GGCT, SGK2, SSH1, BCAP31, CEP126, CIMAP1A, UBE2C, LCORL, ELOVL3, TTLL5, FAM13A, FEZ1, DPY19L1, WBP2, EIF1B, GOT1, SAA2, DAOA, ZNF460,
MIER1, SEC61G, EGR3, ZFTRAF1, HDAC11, PLEKHG3, CRMP1, UBAP1L, SLC1A2, OR7G3, PPP1R12A, SPINK2, MAB21L1, TEKTL1, CHAC2, ZDHHC22, TTC23L, RPS26, OR2A2, GPAT2, OMP, USP10, UBE2W, SKAP2, TP53I11,
IQCN, PELATON, TBL3, OR52M1, ENTREP1, OR8U3, GCFC2, TMEM208, ITGA7, BEND2, CALR3, NEUROG2, METTL9, ZNF48, HYAL3, GREM2, ZBTB33, EBAG9, CNIH1, SEC14L5, LMTK1, VIPR2, GRM5, ZSWIM8, TMEM234,
KRT27, ZNF41, CCL7, NIT2, UGGT2, GABRA6, RGL4, PYURF, NDUFA1, NT5C1B, POU6F1, ANAPC13, HMOX2, CSF2RB, R3HDM1, WDR17, RIMBP2, C4orf17, NCF1, CTAGE6, GUCA2A, BOP1, TLCD3A, CFAP410, HECTD1,
MLN, EFHB, PUS3, DDX19B, KRT33A, NFXL1, PTPN5, ADAM9, SLC25A3, TRPC6, LRP3, PTH, SLC50A1, VWA1, SHBG, ZC3HC1, CAPN11, ZNF511, PLPP2, CRACD, BACH2, RNF225, MUC2, ASPA, PCGF5,
KRTAP5-4, ARSF, MOB1A, IZUMO3, TMEM106B, GABRA2, IL32, FAM24B, SMC2, HIF1AN, MSI1, RARA, DENND1A, HSD17B4, DNAJC6, CENATAC, FZD10, KLK10, RERE, CA10, PIK3CD, KRT37, ADCK1, SPOCK2, ATP5MG,
IKZF3, CRKL, PGPEP1, BGN, OR8H2, BIN3, RBM39, SIRT1, MUC7, FAM43B, RHD, SMIM19, F9, UBL3, MEIS2, PRTG, CPSF7, CCR10, SUSD3, ARID1A, NTNG2, PRR35, OR7D2, CLC, MUC22,
HCCS, ALOX12B, SGCG, ADAM7, FAM228B, ZNF668, H4C2, RFX4, NXN, DIS3L, SLC1A5, MRPL48, AP1M2, POLR3K, DHRS1, C1orf74, SI, SLC2A11, PALM2AKAP2, ZBTB26, MAST4, CNTD1, OLFML1, DFFA, UBR2,
FFAR3, TSKU, SERPINA2, NOS2, KCTD12, DKK3, OXCT2, RBM15, CYBRD1, S100G, CXorf51A, IL17RC, CRX, FASTKD5, POLD1, OVOL2, ESRP2, SNAP25, JAKMIP2, DUSP6, EXD2, SLC4A2, SLC4A7, SH3BP5, ZDHHC14,
PNPLA6, CCNG2, ARSG, WDR46, RAB11FIP5, FTHL17, LEFTY1, BEND7, GINS1, NAV1, RCN3, MIR9-1HG, TSR1, SLC9B1, ARHGAP20, CDKL4, PDCD2, SULT1C3, CLEC12A, CLIC5, AMPH, KEL, THSD7B, SSMEM1, ACAD11,
RCAN1, RHEBL1, ITPR1, PRKD3, CTHRC1, GRB2, MORF4L2, TSPO2, CAP2, MMUT, ELK3, IDO2, HPGD, PDCD10, POLR2H, DYRK4, PSG7, IFT38, MYO3B, CBX5, PDXDC1, NKX2-5, CNPY1, ARRDC4, TMC1,
ZNF462, TDRKH, IPO8, UBXN8, PRMT9, CHCHD2, HOMER3, ZFAND5, TIMP4, SERPINA7, HOXB1, IFT70B, VEPH1, CCDC80, ACBD6, MMP11, ERV3-1, LRRC59, RSPH4A, ZSCAN32, TM4SF1, SLX1B, TMED6, IMMT, LHX3,
BRPF3, LSP1, LRRC26, FAM222B, TXNL4B, SLC7A7, CHODL, MBOAT4, TIFAB, EPS15, EPB41, FLI1, MFAP2, SLC45A3, C22orf31, TCTN1, RECQL4, SPATA6L, PRAME, MTRES1, MLC1, SERPINB6, MEF2C, RAB33B, HPX,
CD38, VCX3B, RECK, CCPG1, NCOR2, TNMD, STK25, PIK3CB, S100A14, TMEM200A, DXO, ZBTB10, SAMD10, CEACAM16, ASB12, IL7, CIZ1, ADM2, IRF2, PRKCE, GLYATL1, TPCN1, ZNF701, LRRC37A2, NOL12,
COX7C, CDC37L1, EVI5L, POP7, MAP7, TYW3, HAO1, MAEL, SHD, ZNF546, MSANTD3-TMEFF1, TMEM87B, SERGEF, CARNS1, WDR24, PRDM10, AMPD3, STBD1, CLK1, DPH3P1, ZNF101, POLR1E, S100A7P3, CHAF1B, CFLAR,
SPATA31A1, MB21D2, C18orf54, SEPTIN5, RASGRF2, ERCC8, UBAC2, FBRSL1, MATCAP1, PSMB4, EPC1, KGD4, RGMB, PRSS58, CCDC125, CYP11A1, VWA8, GTF2IRD2, RARG, XK, TCEAL7, RBCK1, LGSN, OR10H1, GFOD2,
MEP1A, ENPP2, BAMBI, ZNF628, GSTT1, ZNF367, HAUS1, MARCHF6, TFF2, UACA, PRAMEF20, SMIM7, RUNDC3B, SUMF1, HEXA, CR2, MED20, FBXO5, ZNF691, OR10R2, DAZ3, OLFM4, SAXO6, GTSF1L, TSTD2,
SPACA5, SRPX2, XPO4, LDB3, ZSWIM7, TNF, TMC4, NCLN, ZNF461, PAFAH2, FXYD1, GAS2L1, KANSL1, TROAP, BRD1, ADAP1, CCDC149, NUBP1, FAM162B, UQCC3, ZFP28, C7, CRHR2, PRKAG3, MEGF11,
KANK4, CLXN, CCDC137, TMEM161A, KY, TRIL, RPL7L1, HHLA2, VPS45, JHY, TMEM167A, CHRNA9, XAGE2, AP4S1, SOX14, PRAMEF12, S100A5, GJA3, GNA14, PRSS56, KIAA1143, FAM25A, SPG7, LUC7L, FIRRM,
NR5A2, PCYOX1L, NDRG1, TMX3, ZFAT, APIP, AGAP11, CBY3, SELENOP, SLC52A1, NPC1L1, SMIM22, C10orf62, STRC, AOPEP, FSD2, NUBPL, TRIM6, PHF24, GPN1, TMEM179, PRKAG2, PTPA, PTAFR, CELSR1,
CWH43, TNIP1, SRSF5, PGS1, DNAJB11, CNOT10, TUBGCP3, PTK7, CT45A10, OR10G4, USP37, GRN, MSMO1, BSCL2, TAP2, HPCAL1, FAM107B, MLH3, KCNS1, IFIT2, ZC3HAV1L, NOTUM, HSPD1, PRX, IFT57,
HNMT, PARVG, BTN2A2, TMEM161B, ZDHHC12, EIF3C, CTSV, ARID4A, ISCA1, DDX3X, CASP9, RGS7BP, CDC23, ZNF75A, TWNK, CRLS1, TELO2, NDFIP2, SESN1, TMEM191C, PTTG1, TLK2, COPRS, ZNF670, CSTL1,
APOBEC1, HSPB9, IRX3, AR, PSD3, RBM48, ANP32A, SLC61A1, GEMIN7, IPO4, ADGRE5, GRPR, PLCXD2, SS18L2, FBXO25, ZRANB3, MUCL3, RNF166, FRMD8, FAM221B, PCDHGA8, FAM20C, AMY2B, EVC2, CD7,
RRAS, ARHGAP42, MINPP1, SLC35F5, TMEM106A, PLCXD1, ARL6, EXPH5, ZCCHC14, ZMYND8, ABCD2, ITGB1, FANCL, LAMA1, RCN1, WASHC2A, IL10RA, TXK, CYRIB, ZNF141, VSIG4, CSTF3, PTPRR, SLC52A2, DPEP2NB,
FAM50A, ST8SIA5, REXO5, PKIA, SYBU, DLG2, BRINP3, SMAD2, TNR, GLMP, TANC2, SCO2, FEZF1, SH2D5, SNRNP70, DGUOK, RNPS1, GZMK, TSPYL2, CCDC3, HMX3, ATP2B2, TMEM126A, PDE4B, DPH6,
RGS7, NLRP10, ST3GAL5, CRNKL1, URM1, CFAP44, ADRA1B, POU3F2, SORBS2, KCTD20, JAK2, ISYNA1, NEBL, GPR151, CPA2, PCNX4, MRTFB, AKAP17A, TBX10, HELZ2, PCDHA6, GSTA4, FAM25C, RUFY1, DZIP3,
RTN4, SLC25A20, NOL3, TMEM94, EMB, UTP14C, CDPF1, LCN8, ANGPTL3, BEST3, IFT52, SLC2A1, CPNE5, CMTM8, CRYZL1, KRT2, ZNF584, RNMT, ZNF484, NUP85, RPGRIP1L, PCIF1, SMS, OR5AK2, KCNJ15,
TAF15, KRT16, PDE6B, MKRN2, CPAMD8, KDM4C, OR11L1, FCRL3, PLXNA1, ARHGEF5, ANO3, ARHGAP45, ZNF621, COG7, ZNF200, RPS4Y1, AMMECR1L, TTLL3, LIMS4, UBE3D, RRP15, TAAR5, AK3, RNASE2, GCNT1,
FXR1, LDOC1, LILRB1, KRTAP27-1, RNF187, GPX3, SLC4A1AP, AKIRIN2, SDHB, VHLL, BDH1, DCTN1, RNF208, INSM1, MAPK15, DFFB, SEMA5B, ARSI, MRM3, CYREN, PPP2R3A, PRR5L, NM_001040282, ZNF692, ARL14EP,
HCRTR1, DCN, RAB33A, HMHB1, MOCOS, HECTD4, LRRN4CL, BSPRY, NM_001282323, ICAM3, EIF4H, ZNF682, ZBTB7B, PLIN5, LY75, OR5T3, CEP85L, DTD1, ATP9B, ADAMTSL3, MESP1, DDX1, CACNG5, C2orf80, EFNA5,
AMMECR1, POU2AF3, ETFB, SMIM14, ANGEL2, NM_001243312, IL3, TEX30, PID1, UBE2T, KCNJ16, TRIB1, TFDP2, ALDH3A1, PLG, OR4S1, STRA6, GTF2A1L, MARK3, ASAH2B, HOXC5, ZNF761, EFCAB7, TEX264, SLC18A1,
CMKLR1, MFNG, HNRNPA0, DSP, IL17A, NLRP2, GNG2, OR10AD1, DAPK1, ARL4C, ZNF540, ELOC, RAB41, BTD, GRID1, TSPAN32, DAB2, FLVCR2, NSF, CHN2, KLHL9, HIPK1, TFIP11, PTPDC1, QSOX1,
TRIM2, MED19, ANKRD11-AS2, IL21, RAB44, PDC, TBL1XR1, ANKRD20A4P, SRP68, ATP6AP1L, SLC30A9, SPHK2, FAM157B, CFHR4, SLC6A7, TSPY4, ZNG1C, TOB1, PPP2R5A, NDRG4, JPT1, NUBP2, VMO1, PCYOX1, ZNF775,
PRRC2B, TRIM44, CSPG5, BACH1, GLT8D1, LILRB5, DUSP10, C2orf81, SLC1A3, IQCJ-SCHIP1, ALDH6A1, POTEJ, L3HYPDH, ODAD2, SPMIP2, PEX11G, MED16, FAM149B1, FGR, TMPRSS6, DNAH2, CYP8B1, SP6, PPP1R7, VPS39,
SLC28A3, DMRT1, SEPTIN6, INTS9, INF2, KBTBD11, ANKRD7, CRY2, SAMSN1, TLR10, ASGR2, PAF1, VDAC3, UBE2F, DDX50, RAN, IFIH1, SFXN5, EIF1, PAQR9, OR12D2, CLDN23, VIT, GNAI3, AZU1,
SPAG11B, OTOA, PFDN6, EXT2, SRBD1, ZNF300, PTH1R, OR51B4, GANAB, ESRP1, ROCK1, KCNQ1, C20orf144, CMTM6, HID1, OR6C2, SNX22, INAVA, DGCR6L, GNE, CAMK2A, SNUPN, PKIB, SOCS3, DENND4B,
RGMA, ANGPTL8, DMRTC1B, USP6, LINC03086, PTPN3, PTCH1, PALS1, HBM, PSMG3, KRT40, COPS7A, HTR3C, ERBB2, TES, MAMLD1, PCDHGA12, DMAC2, PDE4DIP, APPL2, BICD2, ALDH1L1, BABAM1, NDST4, CDH18,
FCER2, GNB1, BTG1, LGI3, RNF138, RPL38, USP5, PTS, TNS2, PLA2G2A, MAGEB5, FRG1, MECOM, ZNF177, ORAI2, ADCY5, MYBPC2, CCDC28A, IL18BP, SFTPA2, STK16, DPEP1, RAC2, MRFAP1, NCKAP1L,
PRH2, TMEM139, TBC1D13, PRR23D2, DPP8, PPFIA2, GTF2A1, SPMIP6, CYBA, SUDS3, COL4A3, FAM131B, DYRK1B, DNAH6, ADIG, BICD1, ARAP1, TRIT1, ADNP2, ESRRB, MGAT4A, ULK4, TRMT2A, CXCL14, NR2E1,
KCNMB2, ITGB1BP1, CENPE, AMOT, EPS8L1, NCMAP, RPL13, PDE7A, GBP2, RAD17, VCF1, RTP1, HMCES, POLR2A, MPV17, H2AC6, STX2, CPZ, GNPTAB, ZNF134, SLC43A1, CILP, NIPBL, CTPS1, COL8A2,
TP53, FAM186A, MUC21, ELP4, CCNK, CEP63, METTL5, C10orf55, WBP11, WDR91, TAAR6, ABRAXAS1, GGT1, BCL11A, FLNB, KLKB1, MOSPD2, OR51G2, MBIP, ADAP2, NDUFV1, TUBB4A, ZNF385B, ADAM2, SMAP2,
DDX24, PRXL2A, TAL1, ARHGEF3, MT2A, RSL24D1, TNP2, DICER1, TRANK1, SRSF10, NPAS2, SLC9B2, SMARCC1, NXF3, SASH3, TFG, OTOG, USH1C, KIF1A, BKGD, RIOK1, ACBD4, H2BC7, KCNH1, ABCC1,
GAL3ST4, NUPR2, DDX19A, SERPINB4, TNP1, TMEM91, CFAP68, GRHL3, ZNF264, PEG3, PLEKHS1, CARNMT1, SLC25A26, NLRP5, LMO2, CXCR5, ANKHD1, LGALS9, KL, IFT140, LRRIQ4, ZNF112, LARP1B, COL24A1, LINGO2,
AKAP14, CES3, AHNAK, GHRH, PLPPR3, OR11H4, BBOX1, CCR1, MAPRE3, GNG11, H2AC8, PLD3, GLRA4, POLK, H2BC18, CEP19, ISLR, CD200R1, PI4KA, ARHGEF4, VN1R1, ACOX2, CCDC185, C14orf39, DDI1,
PCDHGB1, OR52K2, UBXN2B, PYCR1, CRPPA, PSMD10, GTF2H5, OSM, TAL2, CCN3, NM_001012321, PXK, NAPSA, FAM120B, NTRK1, AKAP6, STAP2, ACOT2, CTTNBP2, TNFRSF18, RTTN, TREX1, BRD3, CHCHD4, TMEM154,
ZNF207, UGT1A7, ZDBF2, CYP4X1, GPX6, DEDD2, RIC3, STIP1, PTPN12, MAP7D3, PDAP1, EHMT1, GADD45GIP1, BCL9, OR10A3, CGAS, N4BP2L2, EYA1, NIPAL2, CLYBL, SUN3, HSPBP1, CCP110, ALDH3A2, KDM6B,
PPP1R1A, RIMBP3B, ARL17A, ODAPH, PDHB, MRPL3, UGP2, PSMC6, ADA2, ZNF205, AANAT, COQ10A, CCZ1B, ADGRG1, OTX2, LIG4, TMEM176B, ZBTB5, CCDC167, ACR, ATF6B, DGAT2, PAFAH1B2, C11orf58, TNIP2,
CADM2, SHISA5, NOMO1, ATP8B2, MS4A12, ME3, LIN28A, POLR2J2, RGS4, GKN2, FAAP20, EPB41L5, HTR1D, BDH2, SMIM43, PRMT8, CHD3, LIMCH1, RBM15B, FAM218A, CADPS, OR14I1, PRKACB, ZNF254, ZNF324B,
ZNF839, NONO, CCN5, JUNB, AFP, RETREG2, TRIM61, ZDHHC7, ADGRL2, BNIP1, MCTP1, MTHFD1L, FGD4, OR4C15, FZR1, MXRA8, RSL1D1, CBFB, TSLIG3A, OOEP, PRPF39, F13B, PRMT1, MBP, ACVR1C,
ACBD7, ERI1, TTI1, CMPK2, YWHAQ, PTRHD1, SLC25A17, CRYBA4, SENP1, TNNI2, NKRF, MTMR11, TAMM41, GSDMA, HIKESHI, SLC20A1, AIPL1, ACTN3, UNC93A, PLEKHH2, C16orf78, PNRC2, ITGA5, SLC2A10, SNX10,
AFAP1, FSCN3, RGS9BP, ZNF652, H3C13, MUC13, CYB561A3, HBEGF, FLG2, GLIPR1, SPP1, MCPH1, ZC3H11A, PRDX2, MGME1, MLXIP, GSTM2, TBX15, SCGB3A2, GAPVD1, GOLGA8O, ISCU, ACO2, ANAPC15, ATG14,
BUB1, EGLN1, CLEC4G, CHRNA7, RHOBTB2, MND1, JAKMIP3, SUB1, RPL22, GALNTL5, FNDC1, ANKUB1, TCEAL8, OST4, SLC6A8, UCKL1, FAM187B, ATAT1, CTNND1, FDXR, PAK2, UBQLNL, RNH1, ZNF611, LINC02911,
KRT25, ZIC4, ACOT12, PLA2G2C, FABP5, SLC16A1, SLC39A7, DYDC2, RBMS3, FMNL3, ERVV-2, RAB3IL1, DRD4, HEXB, DHX38, CRTAM, SHANK2, BRD10, XAF1, ARFGAP2, TLR8, PGR, RANBP6, BMP4, ZHX3,
SGTB, XPR1, SVBP, RIN3, ARL2, F10, SCT, TEAD3, CDH19, THAP5, FLT1, CCL14, NKIRAS1, EVPLL, SDHA, FAM222A, TRAIP, TSLP, PCDH10, DGAT2L6, BTG3, WDR44, CNTN4, AHR, NECTIN2,
PI16, SERPINA12, GTPBP3, POGLUT1, ZNF655, ARGFX, SMC4, SPACA3, OR5P3, ADIPOR1, CEP192, SEZ6L2, PTGFRN, ADORA2A, CELF5, TBC1D10C, PSME2, OXA1L, MREG, GSPT1, PHKG1, TMEM144, PMM1, CUBN, MRPL40,
TBCK, AIMP2, PAX7, ITIH3, MAPK7, TXNRD1, NUP93, AFF2, OR2A1, HAS3, PDCL2, GCOM1, RETREG3, DYNC2I2, GPR35, FTHL18P, RUFY2, NAGPA, BANF2, GADD45G, C7orf25, LPA, PGCKA1, ELOVL7, ANKRD35,
ETFBKMT, AAR2, ZNF410, CD83, ZNF98, ARNT2, TMEM50A, LZTR1, PPP2R2C, POU2F3, SNX14, NEU4, APOL5, TBX1, RABGGTB, PCDH20, LBR, DLG4, KXD1, CASP7, DMAC2L, AGO4, TMEM63B, METTL4, NAMPT,
FPR2, RPF2, CLCF1, ANO6, FOXO4, C2orf76, DPEP2, PRDM9, PIWIL3, PLAGL1, RBBP9, RRAGB, TFAP2C, M1AP, SORCS1, PRCC, PLA2G4B, KCNH3, PSMD3, SLC6A12, JADE3, UGT1A4, STXBP4, CDCP1, KCNA6

Screen: Increased resistance to drug in PANC-1, Irinotecan 500.0 nM
Activation of the hit gene confers resistance to irinotecan in a PANC-1 cell background
Cells: PANC-1 (Pancreatic Cancer Cell Line)
Setup: Drug Exposure, 14 Days, Irinotecan 500.0 nM
Phenotype: response to chemicals
